# CLEC17A

Organism: Homo sapiens
Source: Harmonizome dataset LINCS L1000 CMAP CRISPR Knockout Consensus Signatures
Set type: gene perturbation
Association: gene-gene associations by differential expression of gene A following perturbation of gene B
Measurement: gene expression by L1000 assay

C-type lectin domain family 17, member A.  (NCBI Entrez Gene Database, 388512)

Increased expression (249):
RARRES1, GABRP, COG7, KYNU, S100A9, PEG3, ACTA2, S100A8, ANXA1, DKK1, STEAP1, GNAS, F3, LRRN3, PROM1, SLC4A4, ARID4A, CLDN8, LTF, CXCL12, THBS1, CXCL8, MUC5AC, CYP1B1, CNN1,
FABP7, PLK1, RGS10, LXN, PDE4B, TMEM47, CES1, FGB, S100P, LYN, ADAM10, UGT2B28, VCAN, SERPINA3, MAL, PTPRN2, LGALS13, HNMT, DHRS3, RSL24D1, NDN, PADI2, IKBKE, BAMBI, MAGEA3,
ACTG2, EPCAM, RPS4Y1, ARHGAP15, PRKCB, NCOA3, NR2F2, B3GNT2, NME5, CD48, NELL2, TGFBR3, ROBO1, SCD5, CSTA, AK4, FOXG1, MLF1, C7, CCNG1, GPX2, FAM171A1, OPHN1, CDC42, IFT52,
TFPI, SELL, PIR, PRKCQ, AP1S2, SERPINF1, TMEM231, GTPBP8, DHRS9, SFRP1, VLDLR, SPA17, ALDH1A1, EYA2, ADH1B, OLFML3, ATP5F1C, MAP2K6, FDX1, ATF3, DCN, APOC2, IDH2, NPHS2, DDX11,
SLC6A14, PLN, RGS4, COX4I1, SRPX2, SLPI, ABCG2, CTSS, NEBL, TSPAN6, IQCK, GYPC, CD14, MAFF, COX7A1, ARHGEF6, HOMER1, DAXX, CEBPD, ANXA2P2, AZIN1, SRC, NAP1L3, BCL2A1, GATM,
ANG, ITM2A, NCK1, FGA, THYN1, MGP, FGG, HSPB7, GLIPR1, APOH, NQO1, SKIC8, FCGBP, ANXA5, S100B, CD200, NDUFAB1, NMD3, EXOC5, CXADR, PLLP, MMP12, ARPC5, FGF1, AHCY,
TMEM168, EDEM3, ME2, COMMD10, HPGD, PDE8B, FEZ1, UQCRC2, DHTKD1, TOX3, ITGA4, EGR2, UMOD, PHYH, AKAP12, ADAM28, CDH3, CD52, TLR5, FOS, PNO1, NDUFB5, ASRGL1, TSPAN31, FXYD5,
CLIC1, BBOF1, UPK1B, TFDP1, CIB1, UCHL1, AKR1C2, CDC42SE1, CAMK2N1, KCTD20, RPA3, POSTN, PCDH9, RNF128, MRPL33, DET1, DPYD, LGMN, SLC5A6, CFDP1, F5, MCTP1, SERPINA5, ATP5MJ, MYH11,
ID4, LTA4H, REEP5, AKR1B10, CYB5R4, SLC7A7, LPAR6, LITAF, LRIF1, RDX, SATB2, LPXN, PJA2, NME4, MYBPC1, CRYZ, DAZAP2, RIPK2, PRKCA, S100A7, TEK, ARPC3, TGM2, DYNC1I1, NDRG2,
SSPN, PLOD2, GNA13, POLR2D, ADH5, ATP5F1A, HS3ST1, ABCA8, ARPP19, CLDN10, KRT81, TM4SF1, PAMR1, SLA, KLRB1, CIAO2B, IFT88, UFL1, RAB23, EML4, PFDN5, ELF5, ADD3, RBBP4

Decreased expression (248):
MAP7, DNAJA3, CXCL14, CD320, FBXO11, ARHGAP29, XIC, IFI27, CLU, IRF7, RNF167, BST2, LOXL1, IGFBP2, KLK11, SCGB1D2, SCGB2A2, IFITM1, JCHAIN, MTCL1, GAB2, MGRN1, RFTN1, MMP2, SOCS1,
CD9, KRT18, PTK2, CA12, ECM1, GJA1, TXLNA, IFI6, DSG1, MX1, SULT1C2, ACADVL, SPARCL1, TPSAB1, PGGHG, ISG15, SLC6A8, HOXB6, TPD52, PLA1A, AGRN, SCUBE2, MET, BCAT2, TTC39A,
BMP2, ALDH2, SLC16A6, PTP4A3, CRCT1, TENT4A, FSTL1, CRISPLD2, NUCB1, AMDHD2, LPCAT1, DSC1, AURKB, FBLN2, SLCO4A1, TGM1, H1-0, AQP3, RRBP1, STIP1, KRT14, RGS5, SKIC2, IL13RA2, ORC1,
H2BC5, GAS6, PLEKHM1, FAM110B, SST, LIMA1, H2BC12, DACH1, SLC38A1, PLAAT3, ACTN4, SERPING1, PBXIP1, ENPP2, PFAS, RBCK1, NEAT1, CD40, CACNA2D2, ESR1, BCAP31, DCLK1, VWF, KLK5, MYO1D,
IRF9, KANK2, RAB8A, LY6E, CFB, DVL1, ZBED2, CTBP2, TNFRSF1A, TYMP, NOTCH2, FGFR1, NR3C1, IGF2R, ZNF91, LAMA3, KRT1, IFIT1, ADCY9, SELENOP, CPB1, MFAP2, SFN, SLC3A1, ARHGEF18,
CLGN, HSPA1A, RBPMS, COMP, NAV2, PRKAR1A, DNAJB2, MZB1, DGS2, RAPSN, RETREG2, LAMP1, CXCL9, CFTR, TNS3, CCNG2, IL18, ZBTB18, ITGA3, IRAK1, F13A1, TAX1BP3, RAPGEF2, HSPB8, NMU,
CPE, ANGPTL4, FST, P3H2, CXCL2, COXFA4L2, FARSA, OAS3, SMARCA4, TNS1, TUBA4A, CALML3, WARS1, LSM5, RETREG1, PRPF3, BRD4, SIRT3, ARNT2, RERE, NBPF10, ELAC2, TRIB3, SLC2A6, TRIO,
ZNF395, PACSIN2, PXN, UBR4, HSPA4L, RSAD2, OSBPL10, MYH9, EXPH5, PILRB, MTRR, MMP3, SPATA20, PPL, CTSL, HLA-C, SI, CDK5RAP3, UBE2L6, WDR13, ABCA2, PRKCSH, DOHH, ATF7IP, TIMP1,
RAD51AP1, CXCL13, CA2, ATG4B, MSLN, HYI, DAPK3, CDIPT, LGALS3BP, TSPAN9, BCAR3, CELSR1, DEGS1, SDHAP1, NXN, DDX60, ANPEP, HPN, UBA1, ZNF185, PDZK1IP1, GATAD2A, HLX, RIN2, MGLL,
IFI35, SPRR2B, CIT, CXCL11, BCL2L1, MAGEB2, IFIT3, NCOR2, ZNF117, SLC7A8, PLXND1, RIGI, PRKD2, CDC34, ADIPOR2, TXNIP, TMEM176B, MAZ, LCE2B, TBC1D9, MAPK8IP3, TNFRSF21, PAEP

Link: https://ncbi.nlm.nih.gov/gene/388512
